VN1R5 knockdown 96h A375
Homo sapiens, Enrichr library L1000 Kinase and GPCR Perturbations

Set type: genes differentially expressed after knockdown, knockout, mutation or overexpression of the named gene
Resource: https://clue.io/

Up-regulated or higher (300):
AAR2, ABHD14A, ACAA1, ACSL3, ACTG1, ACTN3, ADAMTS6, ADAMTSL4, ADRA1A, ADRA1B, AFDN, ANGEL1, ANXA10, ARFGAP2, ARHGEF11, ARL15, ASPSCR1, ATP2B3, AVPR1A, BAP1, BHLHE40, BMP3, BTBD7, BTG4, BTNL2,
C19orf73, CA7, CACNA1I, CADM3, CALB2, CBFA2T2, CBX8, CCL1, CCR9, CDK13, CDK8, CDON, CENPB, CHRNG, CLASRP, CLCN5, CLEC16A, COL19A1, CPN2, CRISP1, CRYGA, CTAGE1, CYLC1, CYLC2, CYP2C9,
CYP4A22, DCLRE1A, DDX23, DDX42, DDX47, DDX49, DHX15, DIAPH3, DKFZP434C153, DLGAP2, DMC1, DOP1A, DYRK1B, EDDM3A, EGLN2, EGR4, EIF2S1, EIF3B, ELOA2, EPHB3, ERF, ERICH1, EXTL1, F13B, FAAP100,
FAM110D, FAM204A, FKBP6, FLJ11292, FLJ20712, FOXD3, FRAT1, FSHR, FUT5, FZR1, GARNL3, GCC1, GFM1, GINS4, GIPR, GIT1, GJB1, GOLGA8H, GPR137, GPR68, GPX5, GRK4, GZMB, H2AC14, H2AC15,
H2AP, H2BC11, HAO1, HEBP1, HECW1, HES1, HLA-DOA, HNRNPA3P1, HNRNPM, HNRNPR, HOXA10, HOXB8, HOXD10, HRH4, HS3ST3B1, HTR6, HUWE1, ICOSLG, IDH2, IFNA1, IFNA7, IGSF9B, IL1B, IL21R, IL9R,
ITPK1, JPH2, KAT6A, KAZALD1, KCNE5, KCNMA1, KDSR, KIAA0509, KIF17, KIZ, KLHL22, KMT2D, KRT16, KRT85, KRTAP4-7, LBX1, LCOR, LGI1, LOC647070, LOC92249, LTF, LY6G6E, MAP3K9, MAPK4, MAPK8IP1,
MAPRE3, MARK4, MAST2, MBL1P, MC5R, METRN, MEX3C, MKRN2, MKRN3, MLXIP, MMP16, MORC3, MPPED1, MRPS30, MSH4, MTRF1, MXI1, MYH15, NAG18, NFKBIB, NLGN1, NOVA2, NPPC, NPRL3, NPVF,
NRBF2, NSUN7, NXF2, OR10H2, OR11A1, OR7A10, OR7C1, OR7E24, ORC3, P2RX2, PAK4, PAX3, PAX7, PCDHGB6, PCGF3, PCYT2, PDE12, PDE2A, PDE7B, PDYN, PECR, PHLDA1, PKD2L2, PLA2R1, PMFBP1,
POLRMT, PPBPP2, PPIA, PPIAL4A, PPP2R5D, PQBP1, PRAMEF12, PRDM13, PRKN, PRO2012, PRPF6, PRPH2, PSMA6, PSMG2, PSORS1C1, PTPN14, QTMAN, R3HDM1, RAD21L1, RAI14, RANBP17, RBMS2, RFPL3S, RGS12, RIC8B,
RMND1, RNASE1, RNF17, RNF32, ROBO1, RPL19, RPL3, RPS5, RPUSD2, RRP12, RS1, SCARB1, SCN11A, SEMA3A, SETD2, SH3GL1, SH3PXD2A, SHTN1, SIGLEC8, SLBP, SLC19A4P, SLC1A6, SLC27A2, SLC2A4, SLC49A3,
SLC7A4, SLC9A1, SMG1, SMIM7, SNAPC4, SPATA6L, SPIN2A, SRSF3, SSBP1, ST8SIA1, STAG3L1, STAU2, STK17A, SUGP1, TCF20, TGFA, TGS1, THPO, TMED10, TMEM121, TMOD2, TPH1, TRIM17, TRMT9B, TSBP1,
TSSK2, TUBA1B, UBE2O, URB1, USP22, UTP11, UTP6, VDAC1, VPS26A, VPS53, WRNIP1, XIAP, XKR8, XYLB, YIPF2, ZBTB35, ZNF142, ZNF280B, ZNF471, ZNF589, ZNF668, ZNF764, ZNF780B, ZNF81, ZSWIM1

Down-regulated or lower (300):
AREL1, GRAMD2B, NUDT9, ATN1, NEUROD6, CASP8AP2, MRPL49, FBXO11, NOD2, DPY19L4, RPL36AL, RPN1, SCIN, PTCD2, CD180, STARD8, ACADS, AAMDC, HIF1A, ITGAM, CPNE6, PHAF1, HSPA12A, CORO1C, GJB3,
TMEM97, BAZ2A, CIDEB, PARG, USP49, FCER1A, PCIF1, MYLK3, ZNF654, KIAA0586, RHO, TPK1, AGER, C1QBP, WDR26, SLC22A7, RNF208, RPP14, TRPA1, ORMDL2, EPB41L5, PIN1, H2AC17, ADPRH, PEX19,
ERMAP, WDR37, MIR600HG, KSR1, NME8, BCAP29, P2RY2, UBA7, SCAND2P, STUM, TET3, LMO1, PBX1, PXN, ADAM5, MYO1C, LRRN2, VRTN, KMT5A, CHRNA10, SLC35F6, LMX1B, PGAM1, MTMR4, TUBD1,
ALG3, CHPF, NCR2, FES, EMSY, MYL10, TRPM3, NIT1, SLC8A1, AQP2, RABGGTB, EXOG, DRD4, PLXNB1, SLC4A8, MATK, UCP3, POGZ, NGF, ZC2HC1C, SPR, GON4L, ATP6V0A1, ARID4A, PPP1R12A,
CREB3L1, TAAR3P, TSR1, ARHGEF4, LGALS13, H2BC13, CCDC9, N4BP2L1, DCAF4, TWF2, CEND1, NRG2, RAD54L, RPL39, FAM66D, CDC42EP4, PAIP2B, CUL5, TMEM127, HCK, TNPO2, FGF17, UQCRQ, GAS8-AS1, YBX2,
GATC, SLC16A8, CLEC2B, SERPINH1, NAA16, ITSN2, BAG5, TAL1, TOP1, UBXN7, TMEM186, RSAD1, SYT12, INE1, RECK, SOX14, NKX6-1, SEMA4A, POLQ, FLOT1, MMP25, ADGRB1, NDUFA9, C2CD5, RAB40C,
INTS3, CRLF2, AZGP1P1, CLBA1, CCDC6, NUDT6, CRYBB2, COG4, RPS6KA4, RNH1, SMR3B, SLC33A1, HOXA6, LGALS1, CTSL, COA1, DAPK2, CCL25, CAVIN2, BIN3-IT1, APBB3, TMEM80, TYW1, KIFC3, OR5I1,
WSCD2, COPB2, ATP6V1D, RPS6KA1, YME1L1, SLC13A4, KCNK7, TCL6, DUOX1, IRAG2, GOLGA2, HIPK3, RAB6A, SLC2A1, LMAN1L, OXT, PLA2G12A, USP7, PRKACA, NBEAL2, GP1BB, DENND6B, ATXN8OS, NFX1, OIP5,
GNPDA1, HERC3, ATP6V0D1, HAND2, DPAGT1, ZP2, MOSPD3, LYRM9, LRRC8E, CDK2, DOC2A, DST, EPB41L2, LRCH1, CASR, RABL3, SLC5A2, GNAQ, SULT4A1, MTCL2, GREB1, HNF1B, KLHL20, TP63, LOC100131532,
KCNJ10, ATAD2B, IFNA17, TAF5, GRIN2C, ZWINT, SYNGR1, NAGK, PPP4R4, ASAP3, SQSTM1, SEC61A2, LINC01565, SLC6A4, OR10H1, FAM168A, RPS15A, EPHA1, PLN, OLFML1, TIMM9, GLE1, SAR1A, SLC14A2, REEP5,
P4HA2, TNFSF8, VANGL1, NFATC4, TRPC2, MPP3, DLEC1, IBA57, BCAS3, SLC2A8, NDC1, PSMD2, COPS6, PPIC, PRAMEF10, TAOK2, CDC27, PRDM2, CDH22, ANXA2, C8B, TRIM62, LPO, COA7, GPATCH4,
LOC100506162, TMCO1, WDCP, RUFY3, YBX3, ERC2-IT1, RRH, GOLT1B, CACNG5, CCDC93, IQCB1, PIGN, LILRA5, DOLK, OR1A1, PKN2, FKBP2, OR52A1, PTN, MPP2, ABLIM1, RAB3IL1, C19orf53, EN1, IGHD
